# CPC006 THP1 6H-methylene blue-10.0

Organism: Homo sapiens
Source: Enrichr library LINCS L1000 Chem Pert
Set type: genes differentially expressed after treatment with a drug or compound
Resource: https://clue.io/

Up-regulated or higher (62):
H2BC8, IGHM, FUT1, TJAP1, DHRS2, DTX2, PRG4, TCEAL4, ZNF821, PRPF18, OLFML2B, MAN2B1, RECK, INO80B, GAP43, COL4A3, HTR5A, DPY19L2P2, ZNF83, DKFZP434A062, KBTBD11, KIAA0894, ARHGAP35, CEP76, COMMD8,
TAFAZZIN, ZZEF1, IL16, FSD1, FLT1, PLPBP, ABCA4, IFT122, ATN1, FKBP1A, IGFBP1, PMS2P5, ATP6V0A2, AQP7, PTGES, IVD, MAP2K2, HSPB3, ANGPT2, FBXO9, LAGE3, IFNGR1, DGAT1, PTBP2, APOE,
SNHG20, GJB3, AGK, GYS1, KRT31, CD63, CDC42EP4, TANC2, UBR7, AKAP13, GRK6, CHM

Down-regulated or lower (57):
DAXX, SYT11, ACTG1, WASF3, CAST, CSTF1, PON1, CALR, TMA16, HESX1, ZNHIT6, ZNF783, BLOC1S1, NISCH, CDC123, STUB1, CTNNA2, LMX1B, CDC45, ZNF787, WWC2, CDC14A, HEY1, JTB, NSUN5P1,
TESK1, GH1, CD46, COL4A3, QTGAL, APRT, PAGR1, COA1, ESRRA, CSN2, CCKBR, CASP2, IER3, ATXN10, ZNHIT3, CCL18, HLCS, CTAGE1, ATXN7L1, EIF4G1, RALBP1, BBLN, ZNF79, FN1, DLG3,
OXCT1, ACTL8, PFDN6, TIMELESS, ASS1, ZNHIT2, CGRRF1
